Gene set: K562 QUERCETIN 10UM 24H
Species: Homo sapiens
Database: Enrichr library Sciplex Drug Perturbation Signatures 2025
Set type: genes differentially expressed after treatment with a drug or compound
Resource: https://jaspar.elixir.no/

Up-regulated or higher (499):
ABCC1, ABHD2, ABI1, ACBD3, ACSM3, ACTG1, ACTN1, ACTN4, ACVR1, ACYP2, ADAM10, ADAM9, ADD2, ADGRL1, ADH5, AFDN, AFG2A, AHCYL1, AHCYL2, AHI1, AKR7A2, AMBRA1, ANK3, ANKRD11, ANXA7,
AP2B1, API5, AQR, ARFGEF1, ARHGAP15, ARHGAP17, ARHGAP21, ARHGEF11, ARHGEF2, ARID1A, ARIH1, ARL13B, ARL6IP6, ATAD2B, ATG7, ATIC, ATM, ATP5F1C, ATRX, AVL9, BAG6, BAX, BBX, BCAS3, BCCIP,
BCOR, BCR, BPNT1, BRD4, BTBD9, CACUL1, CALR, CALU, CANT1, CAP1, CASP2, CBFA2T3, CCAR1, CCDC18, CDK13, CDK5RAP2, CDK6, CEP350, CES2, CHCHD2, CHCHD3, CLASP1, CLEC16A, CLIP1, CMBL,
CNOT6, COG5, COLGALT2, COTL1, COX4I1, CPNE7, CPNE8, CPQ, CPSF1, CRTC1, CSDE1, CSTF3, CUL3, CUX1, CYRIB, DENR, DGCR8, DGKE, DHX30, DIAPH1, DIAPH3, DIDO1, DIP2B, DNAJB14, DNAJC11,
DOCK11, DOCK2, DST, DTL, ECSIT, EIF2B3, EIF3I, EIF4E, ELF2, ELOVL6, ELP6, EPB41L2, EPS15, ERI2, ETHE1, ETV1, EVI5, F8, FAF1, FAM193A, FER, FLNA, FLNB, FLVCR1, FNDC3A,
FNDC3B, FNIP1, FOXJ3, FUS, FXYD5, GAB2, GALM, GALNT11, GATAD2B, GBE1, GNPTAB, GNPTG, GON4L, GOPC, GPATCH8, GPS2, GRIN2D, GRK6, GSK3B, GSPT1, GTF2IRD1, H3C4, HBG1, HBG2, HDAC2,
HEATR1, HECTD4, HIPK2, HM13, HMBOX1, HMGXB3, HNRNPD, HPS4, HSF1, HSP90AB1, HSPA4, HSPD1, IARS1, IDH2, IGF1, IGF2BP2, ILRUN, INTS6, INTS7, INTU, INVS, IQGAP1, ISG20L2, ITFG1, ITGA5,
JMJD1C, KATNBL1, KCNAB2, KCNQ5, KIAA1958, KIF13B, KIF1B, KIF5B, KIFAP3, KMT2C, KPNA4, KRT19, LAMP2, LASP1, LCLAT1, LIFR, LIN52, LMAN1, LONP1, LPCAT2, LPCAT3, LRCH3, LRIF1, LRIG1, LRP1B,
LRRC41, MACF1, MACROH2A1, MAML2, MAN2A1, MAP1B, MAP3K20, MAP4, MARCHF7, MARK3, MBNL1, MBNL2, MBOAT7, MCM9, MCU, MDK, MDM2, MDN1, MED13, MED15, MGAT5, MITF, MMAB, MRPS27, MSH3,
MTG2, MTHFD1L, MTMR4, MTPN, MUSK, MYADM, MYH9, MYO18B, MYO1E, MYO9A, MYO9B, MZT2B, N4BP2, N4BP2L2, NAA25, NAMPT, NAP1L1, NBAS, NCAM2, NCAPD3, NCAPH, NCOA1, NCOA2, NCOA6, NECTIN2,
NETO2, NFATC2IP, NFE2L1, NIPAL3, NIPBL, NPLOC4, NRF1, NT5DC3, NUCKS1, NUDT3, NUP214, NUP43, NUSAP1, ODR4, OS9, OSBPL6, OSBPL9, OSTC, OXCT1, PARD3B, PCGF5, PDCD6IP, PDE7A, PDIA3, PDLIM5,
PDPR, PDS5B, PDSS1, PDZD8, PFN1, PHC2, PHGDH, PHYKPL, PIEZO1, PIK3C2A, PIK3CB, PIP5K1C, PKN2, PLEKHA8, PMEPA1, PMPCA, POC5, POM121C, POU2F1, PPIL4, PPP1R12A, PPP1R12B, PPP1R16B, PPP4C, PRKCB,
PRKCSH, PRPF3, PRRC2B, PSMA5, PSMB2, PSMB7, PTBP3, PTDSS1, PTOV1, PTPN1, PTPRJ, PUM2, PUS1, PYGL, QKI, RAB10, RAB11FIP3, RAB6A, RABGEF1, RABL6, RAD51B, RAD54L2, RAD9A, RASAL2, RB1,
RBM20, RBM28, RBM39, REEP3, RHOBTB3, RIOK3, RNF213, RNGTT, ROCK1, RPL15, RPL23, RPL3, RPL37A, RPL6, RPLP0, RPLP1, RPLP2, RPS12, RPS29, RPS6KA3, RPS8, RPSA, RREB1, RSL1D1, RTN3,
SAP30BP, SATB2, SCAMP1, SCAP, SCN9A, SDHB, SEC22A, SEC31A, SEL1L3, SENP6, SEPTIN11, SEPTIN6, SEPTIN7, SERPINA2, SETD2, SF3A3, SF3B2, SIPA1L1, SKIC3, SKP1, SLA2, SLC12A2, SLC33A1, SLC35B4, SLC35F5,
SLC7A11, SLCO2B1, SMAD4, SMARCC1, SMC4, SMG5, SND1, SNRNP40, SNX1, SNX6, SP3, SPATS2, SPTBN1, SRGAP2C, SRGN, SRP54, ST3GAL2, STK17B, STK24, STX2, STX6, STXBP1, STXBP5, SUCLG1, SULT1A2,
SYNGAP1, TAF1D, TALDO1, TAOK1, TAOK3, TAPBP, TARBP1, TAX1BP1, TBC1D5, TCF12, TEC, TEX2, TFCP2, TFDP2, TFRC, TGFBR3, THADA, TIMM23B, TLK1, TLK2, TMBIM6, TMEM131, TMEM131L, TMEM164, TMEM165,
TMEM181, TMEM192, TMEM63A, TMOD3, TOM1L2, TOP6BL, TOX4, TPGS1, TPM3, TPT1, TRAPPC12, TRIB2, TRIM24, TRIP12, TRIR, TRNAU1AP, TRUB2, TTC9C, TUBB, TUBD1, TULP4, TUT4, TXNRD1, TYW1B, UBE2E1,
UBE2K, UBR4, UBXN7, UCHL5, UFD1, UQCRH, USP33, USP48, UVRAG, VAC14, VASP, VEPH1, VPS13C, WARS2, WASF2, WDFY3, WDR59, WDR83OS, WEE1, WIPI1, XKR3, XPO6, XRCC4, YAF2, YARS1,
YBX3, YES1, YLPM1, YME1L1, ZBTB40, ZC3H7B, ZHX1, ZMIZ2, ZMYM2, ZMYM4, ZNF124, ZNF207, ZNF367, ZNF398, ZNF562, ZNF566, ZNF609, ZNF655, ZNF721, ZNF804B, ZRANB2, ZRANB3, ZYX, ZZZ3

Down-regulated or lower (499):
ABCC4 ABHD3 ABL1 ABO ACBD6 ADAMTS14 ADAMTS3 ADD1 AFF1 AFG3L2 AGAP3 AGO3 AGPAT3 AIG1 AK1 AKAP11 ALDH1A2 ALDOC ANAPC10 ANAPC5 ANK1 ANO10 APLP2 APPBP2 ARB2A
ARHGAP11B ARHGAP18 ARHGAP6 ARID3A ARID4B ARL15 ASAP2 ASCC2 ASPH ASPM ATP11A ATP13A3 ATP2C1 ATP6V0A1 ATXN2 ATXN7L1 AUH B4GALT5 BAZ2B BCAP29 BCAP31 BCL2L1 BICRAL BIRC6 BLTP3A
BLTP3B BMP2K BRAF BTBD7 CALN1 CAMKMT CAPN2 CAPZA1 CAPZA2 CARS1 CCDC137 CCDC57 CCDC91 CCND3 CCNY CCT6A CD58 CDC14A CDC25C CDC27 CDC73 CELF2 CENPE CENPP CEP135
CEP170 CEP85 CEP85L CERCAM CERS6 CFAP20DC CHCHD10 CHML CKAP5 CLASP2 CLASRP CLSPN CMC4 CMIP CNKSR3 CNTNAP2 COA1 COMMD10 COP1 COPA COX5B CPED1 CRKL CRLF3 CRPPA
CSNK2A2 CSPP1 CSTPP1 CTSH CUL4A CYTH1 DCAF6 DCHS2 DCTN2 DDX17 DDX46 DDX56 DENND1A DESI2 DHX9 DLGAP4 DNAH14 DNAJC1 DNAJC5 DNAJC6 DNAJC7 DOCK9 DPP9 DYNC1I2 E2F3
ECE1 EEF2K EGLN1 EIF1 EIF4G1 EIF5B ELOF1 ELOVL5 ELP2 EML4 ENOSF1 EPB41 EPC1 EPHB6 ERBIN ERGIC1 ETNK1 EXOC3L2 FAM120A FAM133B FAM178B FAM222B FASTKD1 FAU FBXW7
FDFT1 FDPS FGF13 FHIT FHOD1 FKBP15 FKBP5 FNBP1 FNBP4 FOXK2 G3BP1 GABPB1 GABRE GABRG3 GAPDH GART GATAD2A GDNF GGT7 GINM1 GIPR GLCCI1 GMCL1 GMDS GMPR
GNAS GOLGA4 GPC5 GPCPD1 GTF2I GULP1 GYPE H2AC6 H2AZ2 H2BC11 HBS1L HELZ HERC1 HIVEP1 HNRNPF HNRNPU HP1BP3 HS2ST1 HSP90AA1 HSPA5 HSPA9 HUWE1 IKZF1 IMMP1L IMMP2L
INO80 INTS9 IPO7 ITGB1 ITPR1 ITPRIP JPT1 KANSL1 KAT6A KDM2A KDM3B KDM4B KDM4C KHDRBS1 KHSRP KIAA1328 KIF14 KIF20B KIF2A KIF2C KIFC3 KLHL8 KNL1 KRT8 KSR1
LARP4 LARS1 LARS2 LCORL LDLR LDLRAD3 LIMS1 LIN54 LIN9 LMBR1 LMO2 LNX1 LPIN2 LRBA LRRC59 LRRFIP2 LUC7L LUZP1 LYAR MACO1 MAN1A1 MAN1A2 MAP3K14 MAP4K4 MAPK1
MARCHF3 MBD5 MBOAT2 MCF2L2 MCFD2 MECP2 MED13L MEIS2 MFGE8 MFN2 MOB3B MSI2 MTCH2 MTCL2 MTRFR MYB MYO1D MYO3B NAPG NAV1 NCOA4 NCOR1 NDC1 NDFIP1 NEK1
NGLY1 NIPSNAP2 NKTR NME7 NMU NOP58 NPEPPS NPRL3 NR2C2 NSD3 NUDT5 NUFIP2 NUP210 ORC5 OSBP2 P2RX1 P4HA1 PABPC1 PACS1 PAFAH1B1 PAIP2 PARD6B PCED1B PCMTD1 PDCD10
PHACTR4 PHC3 PHF19 PHF21A PHF3 PICALM PIGL PIP5K1B PLCD1 PLIN4 PLOD1 PMS1 POLA1 POLG2 POLK POLR1B PPM1F PPP2R5A PPP2R5C PPP6R2 PRELID2 PRKAR1B PRKCA PRKRIP1 PRRC2A
PSMB5 PSMD14 PSMD5 PSME4 PTK2B PTMA PTPN11 PTPN7 PTRH2 PUM3 QSOX1 R3HDM2 RAB1A RAB7A RANBP9 RAP1A RAPGEF1 RASA2 RBBP4 RBM19 RBM26 RBM6 RBPJ RC3H1 RCC1L
RCL1 RELN REPS1 RERE RFX7 RHD RHOT1 RIOK1 RIPK1 RIPOR3 RLF RNF19A RPL13A RPL22 RPL28 RPL30 RPL8 RPS15 RPS18 RPS21 RPS6 RRAS2 RRP15 RSF1 RYBP
RYR1 SACK1A SCAF4 SCARB1 SCFD2 SCG3 SCLT1 SDHAF3 SEC11A SEH1L SELENOF SENP5 SEPTIN9 SERBP1 SET SETD5 SF3B3 SFPQ SH2B3 SHLD1 SLC11A2 SLC25A21 SLC25A3 SLC25A37 SLC2A3
SLC30A9 SLC39A11 SLC44A2 SLC71A2 SMARCA4 SMC1A SMCHD1 SMIM44 SMPD4 SMYD3 SNRNP200 SORBS1 SPOP SPPL3 SPRED2 SQLE SREBF2 SRMS SRP72 SRPK2 SSH2 SSX2IP ST3GAL1 ST6GAL1 ST8SIA6
STAT3 STRBP STRIP2 STRN3 SUCLG2 SUGP2 SUMF1 SUSD6 TACC1 TAGLN2 TANGO6 TBC1D32 TCF25 TCOF1 TENT2 TESK2 TEX10 TFR2 TGFBR1 THEM4 TIMM13 TIMP1 TM9SF3 TMED3 TMEM108
TMEM135 TMEM245 TNIK TNKS TNRC6B TOMM70 TOP2A TPX2 TRIM28 TRPC4AP TSLIG1 TSPAN14 TTC17 TTLL11 TUBGCP2 UBE2J2 UBE2L3 UBE3C UBP1 UBR3 UCK2 UGDH USO1 USP15 USP32
USP47 USP6NL VCL VCPIP1 VIRMA VOPP1 VPS13D VPS45 WAPL WNK1 WRN WWOX ZCCHC10 ZDHHC14 ZFPM2 ZFYVE28 ZKSCAN1 ZNF143 ZNF280B ZNF292 ZNF318 ZNF445 ZNF618 ZNF710
